Organism: Homo sapiens
Source: Enrichr library LINCS L1000 Chem Pert Consensus Sigs
Set type: genes differentially expressed after treatment with a drug or compound
Resource: https://maayanlab.cloud/sigcom-lincs/#/Download

Up-regulated or higher (243):
ABCC4, ACACA, ACOT9, ACSL1, ADA, ADAP2, ADIPOR2, ADM, ADRB2, AFP, AHR, AKR1C1, AKR1C2, ALDH1A3, ALOX5, ANPEP, AOC3, AR, ARG2, ARHGAP29, ATF4, ATP1B3, ATP2B4, ATP5F1B, B4GALT5,
BCAT2, BTG3, CAV2, CCL20, CCL4, CCNA2, CCND1, CCNL2, CCR7, CD1D, CD200, CD36, CD40, CD93, CHMP4A, CKB, CLCA2, CLGN, CNN3, CNPY3, COL16A1, COL4A5, COL4A6, COL5A1, COL7A1,
COLEC12, COLGALT1, COQ2, CPB1, CRABP2, CSTA, CXCL1, CXCL10, CXCL2, CXCL3, CXCL5, CYC1, CYP1B1, CYP24A1, DAPK1, DCT, DEFB1, DHCR24, DHRS9, DLAT, DNTT, DPYD, DSC3, DSE, E2F2,
EFS, EHD2, ELOVL5, EPB41L3, EREG, EVI5, FASN, FGFBP1, FGFR2, FGFR3, FGG, FHOD3, FLRT3, FN1, FOSL2, FOXA1, FZD6, GABRE, GALNT14, GAPDH, GBP1, GCLC, GGA1, GJA1, GNA15,
GNAI1, GNAS, GNG11, GOLT1B, GPR65, GPR87, GUCY1B1, HACD1, HAS2, HLTF, HMOX1, HOXB2, HPSE, IARS2, ICAM1, IFT57, IKZF1, IL1B, IL1RAP, IL1RN, IRS2, ITGB3, JAG1, JMJD6, KCNK3,
KCNN2, KCNS3, KCTD12, KIF20A, KLK2, KLK3, KLK8, KRT6A, LAMB1, LAMP3, LAPTM4B, LGR4, LPAR6, LRRC8B, MAGEA10, MAGEA12, MAGEA3, MAGEA6, MAGED1, MAOA, MAP4K5, MAPK13, MARCKS, MDFIC, ME1,
MICALL1, MMD, MRPS16, MSMB, NBL1, NCAM1, NCAPD3, NDN, NEFH, NETO2, NID2, NIPSNAP2, NKX3-1, NOTCH1, NPY, NR4A2, NUDT9, NVL, NXN, OAT, ODC1, OLFML2A, PALMD, PIEZO1, PILRB,
PLAGL1, PLCB3, PMEL, PPIF, PPP1R14B, PRPF8, PRSS1, PRUNE2, PTP4A3, PTS, PUF60, RAB38, REG3A, RGCC, RGS1, RIPK4, RPL10, RPN2, RPS4Y1, S100A8, S100A9, SAMSN1, SCGB1A1, SCO2, SELL,
SEMA3C, SERPINB2, SERPINB3, SERPINB9, SF1, SH3TC1, SIRT3, SLC16A5, SLC43A3, SMAD1, SMARCA1, SMTN, SOAT1, SORT1, SPON2, SQLE, SRC, SREBF1, SRPX, SRSF11, STAB1, STEAP1, SVIL, TCEAL9, TDG,
TFPI2, TGFBI, TGFBR3, TGM2, THAP12, THBS1, TM4SF1, TMX2, TNFAIP3, TTC3, TTLL12, TUBB2A, UCK2, UCKL1, VCAN, WNT4, WT1, YIF1A

Down-regulated or lower (243):
UXT, SULT1C2, GALNT6, OPN3, MT1HL1, BANK1, GPM6B, CDK14, ANXA6, MKNK2, CCDC28A, DST, HOMER1, LITAF, THBS4, PIP5K1B, SPARCL1, CARHSP1, RPL36, MPPED2, GALNT3, SCGB2A1, STC1, TRH, ZNF91,
ARPC3, EZR, CITED2, HOPX, MYL6B, GRIA2, CDH11, LAMP5, ARID4A, OXTR, BHMT, ALDOB, HLA-DRA, CD55, TSPAN1, PSIP1, RNASET2, SERPINA1, NSA2, SLC27A2, GAP43, EDN3, SLN, MS4A1, SERPINB5,
FXR1, DKK1, SLC67A1, CXCL14, TMT1A, ZNF652, CFI, F2RL1, FAM107A, BFAR, LGMN, PLS3, SUV39H1, PIK3R3, TMEM176A, MUC1, CYBA, SERPING1, RSL1D1, HSPB8, LY75, CSRP1, NEBL, MGP, TNFRSF11B,
PALLD, CHI3L1, TRAPPC3, TNNT1, MAP7, RBM34, CPA3, SWAP70, PCSK1N, CCN2, PDZK1, NDP, MT1H, HSPA2, ATP6V0E2, TUBB2B, USP7, ACTA2, ECM1, QPRT, KIF14, CRABP1, MT1G, TXN, PUDP,
ACOT13, ZIC1, RRAGD, MSRB2, CUBN, ITM2C, SCRG1, EPCAM, POSTN, NFATC3, FUT8, SLC25A38, MMP7, GNA14, ABLIM1, SPAG5, ATP2B2, DAAM1, MREG, TESC, TPBG, NRN1, S100A11, RND3, MBTPS1,
MT2A, SOX9, PPM1A, TMEM204, RPS26, SALL1, MT1E, RAC2, CLDN10, CYB5R1, PTN, RFTN1, RGS13, CFDP1, GABRB1, SLC12A2, PDGFRA, SLC38A1, SPP1, AOC1, MT1X, SH3YL1, ARHGEF6, CDK5R1, MMP3,
PLPPR4, RGS5, MT1F, SPRY2, RAB29, VNN1, MSRA, ADCY9, HPD, TGIF1, GPR37, GRAMD2B, PIPOX, SEPHS2, LMBRD1, CACNA1A, CFH, DNAJB6, ZYX, RMND1, LASP1, SERPINA3, AUTS2, ACTG2, ENTPD3,
ISG20, RAB15, CHIC2, PAH, CDH1, KRCC1, UGP2, P2RX5, IL17RB, DCPH1, ZNF107, RHOB, KLF5, CXCL12, PODXL, TMEM176B, CST4, PRPS2, NPIPB3, FADD, ID4, LONP2, NMI, DDAH1, S100P,
MTCL1, CLU, TPD52L1, CCNG2, MNAT1, ELOB, IFITM1, SYT1, SPATS2L, CRYAB, BDH2, KIAA0319L, GBP2, PDIA4, ABAT, TFF3, PSMD5, TRAPPC2, IL32, CHAC1, CADM1, MGLL, SEL1L3, PRKCQ, PRPF4,
FBP1, CASP8, NMRK1, FEZ2, MET, ICA1, TSPAN8, FGF13, LSM5, ADGRG2, NES, PLCB1, GSTK1, GRK5, COTL1, FBLN5, TFF1, SLPI

Gene set: LCQ-908
